Organism: Mus musculus
Source: KnockTF
Method: differential expression after knockdown or knockout of a transcription factor or cofactor; direction is not given

Most changed genes, in the source's order (200):
Xist, Hoxc4, Hoxb5, Col1a1, Aspn, Olfml1, Lgals3, Spp1, Tbx22, Foxc2, Smoc2, Lum, Col1a2, Cryba4, Ppp1r3b, Osr1, Slc6a13, Six1, Ogn, Hlx, Myf5, Col3a1, Lyve1, Nupr1, Svep1,
Islr, Col8a2, Tnnt3, Slc15a3, Ccl3, Efemp1, Tagln, Cdh19, Mrc1, Tfec, Tbx15, Epyc, Cdh17, Hmx1, Serpina6, Cd300a, Hoxb3, Serpinf1, Acta2, Igf1, Ms4a7, Alx1, 4930503E14Rik, Hoxd3, Gp9,
Cyp2c65, Scn10a, Serpinb7, Cdc50b, Inhba, Tnmd, Cyp2a12, Col6a1, Ltbp2, Cldn6, Twist1, Tslp, Dkk2, Rnf39, Fxyd1, Lyz1, 1700111N16Rik, Liat1, Ppp1r27, Pcdhb18, Dcn, Lce1m, AU040972, Sult3a1, Slc6a20a,
Fam20a, Aldh1a2, Mrgprb1, Trpa1, Gbp2, Tmem45a, Cyth4, Sult1c1, Col9a1, Cyp1a2, Ddr2, Sned1, Ctsm, Snai2, Klrc3, Tbx18, Smpx, Ceacam14, Tas1r3, Fosl1, Egfl6, Ankrd69, Cpne9, Crygn, Gzmg,
Tnni1, Nbl1, Twist2, 4931429P17Rik, 4930584F24Rik, Cpa6, Cela1, Slc26a5, Aebp1, 4933402N03Rik, Asic5, Pcolce, Postn, Scnn1g, Morc1, Trim47, F13a1, Mmp1a, Arg1, Mgst2, 1810007D17Rik, Usp9y, Krtap6-2, Alx3, Lyz2,
Armc12, Fhl3, Gsc, Apoe, Plscr2, Skint10, Lox, Piwil1, Prrx2, Fcgr3, Fbln5, Hcls1, Ifi204, Slc38a4, Mme, Bmp4, Foxl2os, Kera, Prb1b, Fcrl2, Meox2, Alpk2, Bhmt2, Egflam, Osr2,
Ms4a6d, Slc26a4, 2310016D03Rik, Sval2, Col6a3, Spata19, Tacstd2, Lcn5, Crybb1, Mndal, Pgcka1, Slc18a3, Itih5, Lst1, Cd209d, Spink5, Cyp4a14, Ildr1, F13b, Klk12, Spaca7, Synpo, Tyrobp, Igf2, Nutm1,
Ranbp3l, Krtap22-2, Ptcra, Clec4a3, Myog, Eda2r, Cxcl12, Ccdc146, Mcpt-ps1, Slc22a4, 4933427E13Rik, Fbn2, Myocd, Ifitm10, Wdfy4, Clec7a, Fam47e, Fyb1, Hoxd9, Krt2, Cd86, 1700047M11Rik, Ifitm1, Ubtfl1, Cox8b

Perturbed factor: Rest (DataSet_11_113)
